Set: LJP008 HEPG2 24H-CGP-60474-0.12
Species: Homo sapiens
Database: Enrichr library LINCS L1000 Chem Pert
Set type: genes differentially expressed after treatment with a drug or compound
Resource: https://clue.io/

Up-regulated or higher (130):
- ABHD4 (abhydrolase domain containing 4, N-acyl phospholipase B)
- ADA2 (adenosine deaminase 2)
- ADO (2-aminoethanethiol dioxygenase)
- ANKRD11 (ankyrin repeat domain 11)
- ANOS1 (anosmin 1)
- ANXA1 (annexin A1)
- AP3D1 (adaptor related protein complex 3 subunit delta 1)
- ARHGEF3 (Rho guanine nucleotide exchange factor 3)
- ARL4C (ARF like GTPase 4C)
- BACE1 (beta-secretase 1)
- BHLHE41 (basic helix-loop-helix family member e41)
- BMP2 (bone morphogenetic protein 2)
- C1orf56 (chromosome 1 open reading frame 56)
- CCND2 (cyclin D2)
- CD52 (CD52 molecule)
- CDC50B (cell division cycle 50 P4-ATPase accessory subunit B)
- CDKN1A (cyclin dependent kinase inhibitor 1A)
- CDKN1C (cyclin dependent kinase inhibitor 1C)
- CHIC2 (cysteine rich hydrophobic domain 2)
- CLEC2B (C-type lectin domain family 2 member B)
- COL15A1 (collagen type XV alpha 1 chain)
- CTSZ (cathepsin Z)
- CXCL8 (C-X-C motif chemokine ligand 8)
- DOCK9 (dedicator of cytokinesis 9)
- DUSP14 (dual specificity phosphatase 14)
- DUSP7 (dual specificity phosphatase 7)
- DYRK2 (dual specificity tyrosine phosphorylation regulated kinase 2)
- EGR2 (early growth response 2)
- ELANE (elastase, neutrophil expressed)
- ELMO1 (engulfment and cell motility 1)
- EMP1 (epithelial membrane protein 1)
- ENC1 (ectodermal-neural cortex 1)
- FABP4 (fatty acid binding protein 4)
- FAM107A (family with sequence similarity 107 member A)
- FOSL1 (FOS like 1, AP-1 transcription factor subunit)
- GADD45A (growth arrest and DNA damage inducible alpha)
- GBP1 (guanylate binding protein 1)
- GCLC (glutamate-cysteine ligase catalytic subunit)
- GLUL (glutamate-ammonia ligase)
- GMFG (glia maturation factor gamma)
- GOLGA8A (golgin A8 family member A)
- GPRC5B (G protein-coupled receptor class C group 5 member B)
- GRN (granulin precursor)
- GSDME (gasdermin E)
- GSTM3 (glutathione S-transferase mu 3)
- GUSB (glucuronidase beta)
- HBEGF (heparin binding EGF like growth factor)
- HERPUD1 (homocysteine inducible ER protein with ubiquitin like domain 1)
- HEY1 (hes related family bHLH transcription factor with YRPW motif 1)
- HLA-DQA1 (major histocompatibility complex, class II, DQ alpha 1)
- HLA-DQB1 (major histocompatibility complex, class II, DQ beta 1)
- HMOX1 (heme oxygenase 1)
- HNRNPL (heterogeneous nuclear ribonucleoprotein L)
- HOMER1 (homer scaffold protein 1)
- HSPA6 (heat shock protein family A (Hsp70) member 6)
- HSPB8 (heat shock protein family B (small) member 8)
- ID1 (inhibitor of DNA binding 1)
- IER5 (immediate early response 5)
- IFRD2 (interferon related developmental regulator 2)
- INPP1 (inositol polyphosphate-1-phosphatase)
- ITGB4 (integrin subunit beta 4)
- ITM2A (integral membrane protein 2A)
- KCNJ16 (potassium inwardly rectifying channel subfamily J member 16)
- KCTD12 (potassium channel tetramerization domain containing 12)
- KDM4B (lysine demethylase 4B)
- KRT17 (keratin 17)
- LAMC2 (laminin subunit gamma 2)
- LDHB (lactate dehydrogenase B)
- LEF1 (lymphoid enhancer binding factor 1)
- MAFB (MAF bZIP transcription factor B)
- MICAL2 (microtubule associated monooxygenase, calponin and LIM domain containing 2)
- MLF1 (myeloid leukemia factor 1)
- MLLT11 (MLLT11 transcription factor 7 cofactor)
- MMP9 (matrix metallopeptidase 9)
- MPPED2 (metallophosphoesterase domain containing 2)
- MYOF (myoferlin)
- NAP1L2 (nucleosome assembly protein 1 like 2)
- NBPF10 (NBPF member 10)
- NEB (nebulin)
- NEBL (nebulette)
- P4HTM (prolyl 4-hydroxylase, transmembrane)
- PAX6 (paired box 6)
- PDGFC (platelet derived growth factor C)
- PEA15 (proliferation and apoptosis adaptor protein 15)
- PEG3 (paternally expressed 3)
- PER2 (period circadian regulator 2)
- PHKA1 (phosphorylase kinase regulatory subunit alpha 1)
- PHLDA2 (pleckstrin homology like domain family A member 2)
- PLBD1 (phospholipase B domain containing 1)
- POSTN (periostin)
- PRSS21 (serine protease 21)
- PSTPIP2 (proline-serine-threonine phosphatase interacting protein 2)
- PTX3 (pentraxin 3)
- RALGDS (ral guanine nucleotide dissociation stimulator)
- RELB (RELB proto-oncogene, NF-kB subunit)
- RHOV (ras homolog family member V)
- RRAGD (Ras related GTP binding D)
- RSRC2 (arginine and serine rich coiled-coil 2)
- S100A2 (S100 calcium binding protein A2)
- SCAF11 (SR-related CTD associated factor 11)
- SCD5 (stearoyl-CoA desaturase 5)
- SCPEP1 (serine carboxypeptidase 1)
- SERPINB5 (serpin family B member 5)
- SERTAD2 (SERTA domain containing 2)
- SESN1 (sestrin 1)
- SFRP4 (secreted frizzled related protein 4)
- SH3YL1 (SH3 and SYLF domain containing 1)
- SLC12A8 (solute carrier family 12 member 8)
- SLC1A3 (solute carrier family 1 member 3)
- SLC7A8 (solute carrier family 7 member 8)
- SMA4
- SNAI2 (snail family transcriptional repressor 2)
- SOX9 (SRY-box transcription factor 9)
- SPARCL1 (SPARC like 1)
- SPON1 (spondin 1)
- SUSD4 (sushi domain containing 4)
- TCTN1 (tectonic family member 1)
- TM2D1 (TM2 domain containing 1)
- TMSB15A (thymosin beta 15A)
- TMT1A (thiol methyltransferase 1A)
- TRBC1 (T cell receptor beta constant 1)
- TTC3 (tetratricopeptide repeat domain 3)
- TUSC3 (tumor suppressor candidate 3)
- TWIST1 (twist family bHLH transcription factor 1)
- WDR7 (WD repeat domain 7)
- WEE1 (WEE1 G2 checkpoint kinase)
- WNT5A (Wnt family member 5A)
- WT1 (WT1 transcription factor)
- ZNF91 (zinc finger protein 91)
- ZW10 (zw10 kinetochore protein)

Down-regulated or lower (134):
- ADGRG2 (adhesion G protein-coupled receptor G2)
- ADGRG6 (adhesion G protein-coupled receptor G6)
- ADH1C (alcohol dehydrogenase 1C (class I), gamma polypeptide)
- AFP (alpha fetoprotein)
- AKT1 (AKT serine/threonine kinase 1)
- ALCAM (activated leukocyte cell adhesion molecule)
- AOPEP (aminopeptidase O (putative))
- APOA2 (apolipoprotein A2)
- APOD (apolipoprotein D)
- ATP1B1 (ATPase Na+/K+ transporting subunit beta 1)
- AURKA (aurora kinase A)
- BAD (BCL2 associated agonist of cell death)
- BNIP3L (BCL2 interacting protein 3 like)
- BZW2 (basic leucine zipper and W2 domains 2)
- CASP7 (caspase 7)
- CCNA2 (cyclin A2)
- CCNB2 (cyclin B2)
- CCND1 (cyclin D1)
- CD24 (CD24 molecule)
- CD74 (CD74 molecule)
- CDC20 (cell division cycle 20)
- CDC25B (cell division cycle 25B)
- CDH19 (cadherin 19)
- CDK1 (cyclin dependent kinase 1)
- CEBPA (CCAAT enhancer binding protein alpha)
- CHEK2 (checkpoint kinase 2)
- CIT (citron rho-interacting serine/threonine kinase)
- CKS2 (CDC28 protein kinase regulatory subunit 2)
- CLDND1 (claudin domain containing 1)
- CLIC4 (CLIC family member 4)
- CLPX (caseinolytic mitochondrial matrix peptidase chaperone subunit X)
- CLTC (clathrin heavy chain)
- CMAHP (cytidine monophospho-N-acetylneuraminic acid hydroxylase, pseudogene)
- CPA3 (carboxypeptidase A3)
- CPB2 (carboxypeptidase B2)
- CPOX (coproporphyrinogen oxidase)
- CRLF1 (cytokine receptor like factor 1)
- CXCL14 (C-X-C motif chemokine ligand 14)
- DCK (deoxycytidine kinase)
- DDX3Y (DEAD-box helicase 3 Y-linked)
- DLGAP5 (DLG associated protein 5)
- DLK1 (delta like non-canonical Notch ligand 1)
- DPYSL2 (dihydropyrimidinase like 2)
- DSTN (destrin, actin depolymerizing factor)
- EBP (EBP cholestenol delta-isomerase)
- EIF1AY (eukaryotic translation initiation factor 1A Y-linked)
- ELF5 (E74 like ETS transcription factor 5)
- ELP1 (elongator acetyltransferase complex subunit 1)
- ENO1 (enolase 1)
- EPHA3 (EPH receptor A3)
- ERBB2 (erb-b2 receptor tyrosine kinase 2)
- FADS1 (fatty acid desaturase 1)
- FGA (fibrinogen alpha chain)
- FGB (fibrinogen beta chain)
- FGG (fibrinogen gamma chain)
- FMO5 (flavin containing dimethylaniline monoxygenase 5)
- G3BP1 (G3BP stress granule assembly factor 1)
- GLRX (glutaredoxin)
- GRWD1 (glutamate rich WD repeat containing 1)
- HEATR1 (HEAT repeat containing 1)
- HLF (HLF transcription factor, PAR bZIP family member)
- HMGA2 (high mobility group AT-hook 2)
- HMGB1 (high mobility group box 1)
- HMGB3 (high mobility group box 3)
- HMMR (hyaluronan mediated motility receptor)
- HPGD (15-hydroxyprostaglandin dehydrogenase)
- HSPA8 (heat shock protein family A (Hsp70) member 8)
- IDH2 (isocitrate dehydrogenase (NADP(+)) 2)
- IGFBP4 (insulin like growth factor binding protein 4)
- IGHM (immunoglobulin heavy constant mu)
- JPT2 (Jupiter microtubule associated homolog 2)
- KPNA2 (karyopherin subunit alpha 2)
- LPAR1 (lysophosphatidic acid receptor 1)
- LPCAT1 (lysophosphatidylcholine acyltransferase 1)
- LYPLA1 (lysophospholipase 1)
- MAD2L1 (mitotic arrest deficient 2 like 1)
- MAN1A1 (mannosidase alpha class 1A member 1)
- MAP4K4 (mitogen-activated protein kinase kinase kinase kinase 4)
- MCAM (melanoma cell adhesion molecule)
- MCM3 (minichromosome maintenance complex component 3)
- MCM7 (minichromosome maintenance complex component 7)
- MELK (maternal embryonic leucine zipper kinase)
- MREG (melanoregulin)
- MTHFD2 (methylenetetrahydrofolate dehydrogenase (NADP+ dependent) 2, methenyltetrahydrofolate cyclohydrolase)
- MTUS1 (microtubule associated scaffold protein 1)
- NEAT1 (nuclear paraspeckle assembly transcript 1)
- NME1 (NME/NM23 nucleoside diphosphate kinase 1)
- NPY1R (neuropeptide Y receptor Y1)
- NR2F2 (nuclear receptor subfamily 2 group F member 2)
- ORM1 (orosomucoid 1)
- PCBD1 (pterin-4 alpha-carbinolamine dehydratase 1)
- PCLAF (PCNA clamp associated factor)
- PCNA (proliferating cell nuclear antigen)
- PLK1 (polo like kinase 1)
- POLE2 (DNA polymerase epsilon 2, accessory subunit)
- PRC1 (protein regulator of cytokinesis 1)
- PSMG1 (proteasome assembly chaperone 1)
- PTMA (prothymosin alpha)
- PTPN12 (protein tyrosine phosphatase non-receptor type 12)
- PTPN13 (protein tyrosine phosphatase non-receptor type 13)
- RBPMS (RNA binding protein, mRNA processing factor)
- RFC3 (replication factor C subunit 3)
- RHOB (ras homolog family member B)
- RNASE1 (ribonuclease A family member 1, pancreatic)
- RRM2 (ribonucleotide reductase regulatory subunit M2)
- S100A7 (S100 calcium binding protein A7)
- S100P (S100 calcium binding protein P)
- SAA4 (serum amyloid A4, constitutive)
- SCD (stearoyl-CoA desaturase)
- SCRG1 (stimulator of chondrogenesis 1)
- SELENBP1 (selenium binding protein 1)
- SERPIND1 (serpin family D member 1)
- SLC5A6 (solute carrier family 5 member 6)
- SMS (spermine synthase)
- SNRPB (small nuclear ribonucleoprotein polypeptides B and B1)
- ST3GAL6 (ST3 beta-galactoside alpha-2,3-sialyltransferase 6)
- ST6GAL1 (ST6 beta-galactoside alpha-2,6-sialyltransferase 1)
- TAX1BP3 (Tax1 binding protein 3)
- TCF7L2 (transcription factor 7 like 2)
- TF (transferrin)
- TGFBR2 (transforming growth factor beta receptor 2)
- TMEM100 (transmembrane protein 100)
- TOP2A (DNA topoisomerase II alpha)
- TUBA1A (tubulin alpha 1a)
- TUBB (tubulin beta class I)
- TUBB2A (tubulin beta 2A class IIa)
- TUBB3 (tubulin beta 3 class III)
- TUBB4B (tubulin beta 4B class IVb)
- UBE2C (ubiquitin conjugating enzyme E2 C)
- UGT2B17 (UDP glucuronosyltransferase family 2 member B17)
- VCAN (versican)
- VKORC1 (vitamin K epoxide reductase complex subunit 1)
- YWHAE (tyrosine 3-monooxygenase/tryptophan 5-monooxygenase activation protein epsilon)
- ZFAND6 (zinc finger AN1-type containing 6)
